# CRCGN016_MCF10A.TP53.M_24H:K02

Organism: Homo sapiens
Source: Harmonizome dataset Carcinogenome Chemical Perturbation Carcinogenicity Signatures
Set type: small molecule perturbation
Association: gene-small molecule perturbation associations by differential expression of gene following small molecule perturbation
Measurement: gene expression by L1000 assay

phthalamide 33.43 um perturbation at 24 h in MCF10A.TP53.M (Carcinogenome)

Increased expression (9):
BACE2 CXCR4 ADO ACAA1 TLCD3A GLOD4 CEBPD CHEK1 SQOR

Decreased expression (3):
- ADI1 (acireductone dioxygenase 1)
- ALDH7A1 (aldehyde dehydrogenase 7 family member A1)
- PPIC (peptidylprolyl isomerase C)
